Gene set: 3hr thioacetamide
Species: Rattus norvegicus
Database: Enrichr library TG GATES 2020
Set type: genes differentially expressed in rat or human cells and tissues after a compound
Resource: https://toxico.nibiohn.go.jp/english/

Genes (141):
- Adamts1 (ADAM metallopeptidase with thrombospondin type 1 motif, 1)
- Alas1 (5'-aminolevulinate synthase 1)
- Amotl2 (angiomotin like 2)
- Arid5a (AT-rich interaction domain 5A)
- Atf3 (activating transcription factor 3)
- B3galt4 (Beta-1,3-galactosyltransferase 4)
- Bag3 (BAG cochaperone 3)
- Bcr (BCR activator of RhoGEF and GTPase)
- Bmp4 (bone morphogenetic protein 4)
- Brd10 (bromodomain containing 10)
- Btg2 (BTG anti-proliferation factor 2)
- Ccl26 (C-C motif chemokine ligand 26)
- Ccl7 (C-C motif chemokine ligand 7)
- Ccn1 (cellular communication network factor 1)
- Cebpd (CCAAT/enhancer binding protein delta)
- Cebpz (CCAAT/enhancer binding protein zeta)
- Ch25h (cholesterol 25-hydroxylase)
- Chi3l1 (chitinase 3 like 1)
- Cited2 (Cbp/p300 interacting transactivator with ED-rich tail 2)
- Clk1 (CDC-like kinase 1)
- Clk4 (CDC-like kinase 4)
- Coq10b (coenzyme Q10B)
- Cped1 (cadherin-like and PC-esterase domain containing 1)
- Csrnp1 (cysteine and serine rich nuclear protein 1)
- Cx3cl1 (C-X3-C motif chemokine ligand 1)
- Cxcl1 (C-X-C motif chemokine ligand 1)
- Cxcl10 (C-X-C motif chemokine ligand 10)
- Cxcl2 (C-X-C motif chemokine ligand 2)
- Cxcl6 (C-X-C motif chemokine ligand 6)
- Cyp7a1 (cytochrome P450 family 7 subfamily A member 1)
- Ddit3 (DNA-damage inducible transcript 3)
- Dido1 (death inducer-obliterator 1)
- Dnajc12 (DnaJ heat shock protein family (Hsp40) member C12)
- Dtx4 (deltex E3 ubiquitin ligase 4)
- Dusp5 (dual specificity phosphatase 5)
- Dusp6 (dual specificity phosphatase 6)
- Egr1 (early growth response 1)
- Egr2 (early growth response 2)
- Eif4ebp2 (eukaryotic translation initiation factor 4E binding protein 2)
- Enc1 (ectodermal-neural cortex 1)
- Epha2 (Eph receptor A2)
- Exph5 (exophilin 5)
- Fcnb (ficolin B)
- Fdxacb1 (ferredoxin-fold anticodon binding domain containing 1)
- Fgl2 (fibrinogen-like 2)
- Fosl2 (FOS like 2, AP-1 transcription factor subunit)
- Gadd45a (growth arrest and DNA-damage-inducible, alpha)
- Gadd45b (growth arrest and DNA-damage-inducible, beta)
- Gbgt1 (globoside alpha-1,3-N-acetylgalactosaminyltransferase 1 (FORS blood group))
- Gdf15 (growth differentiation factor 15)
- Glcci1 (glucocorticoid induced 1)
- Gstm3 (glutathione S-transferase mu 3)
- Hbegf (heparin-binding EGF-like growth factor)
- Hmgcr (3-hydroxy-3-methylglutaryl-CoA reductase)
- Hspa1a (heat shock protein family A (Hsp70) member 1A)
- Hspb8 (heat shock protein family B (small) member 8)
- Ier2 (immediate early response 2)
- Ier3 (immediate early response 3)
- Ier5 (immediate early response 5)
- Ifrd1 (interferon-related developmental regulator 1)
- Igfbp1 (insulin-like growth factor binding protein 1)
- Il1b (interleukin 1 beta)
- Insig1 (insulin induced gene 1)
- Jun (Jun proto-oncogene, AP-1 transcription factor subunit)
- Junb (JunB proto-oncogene, AP-1 transcription factor subunit)
- Jund (JunD proto-oncogene, AP-1 transcription factor subunit)
- Khnyn (KH and NYN domain containing)
- Klf10 (KLF transcription factor 10)
- Klf4 (KLF transcription factor 4)
- Klf6 (KLF transcription factor 6)
- Krt10 (keratin 10)
- Lcn2 (lipocalin 2)
- Limk2 (LIM domain kinase 2)
- Lrrn3 (leucine rich repeat neuronal 3)
- Luc7l1 (LUC7 pre-mRNA splicing factor like 1)
- Luc7l3 (LUC7 pre-mRNA splicing factor like 3)
- Maff (MAF bZIP transcription factor F)
- Map3k8 (mitogen-activated protein kinase kinase kinase 8)
- Mdm2 (MDM2 proto-oncogene)
- Mmp15 (matrix metallopeptidase 15)
- Mvd (mevalonate diphosphate decarboxylase)
- Myc (MYC proto-oncogene, bHLH transcription factor)
- Nfe2l2 (NFE2 like bZIP transcription factor 2)
- Nfia (nuclear factor I/A)
- Nfkbiz (NFKB inhibitor zeta)
- Noct (nocturnin)
- Nrg1 (neuregulin 1)
- Otud1 (OTU deubiquitinase 1)
- Peli1 (pellino E3 ubiquitin protein ligase 1)
- Plekhf1 (pleckstrin homology and FYVE domain containing 1)
- Plin2 (perilipin 2)
- Plk2 (polo-like kinase 2)
- Ppp1r10 (protein phosphatase 1, regulatory subunit 10)
- Ppp1r15a (protein phosphatase 1, regulatory subunit 15A)
- Procr (protein C receptor)
- Pth1r (parathyroid hormone 1 receptor)
- Pvr (PVR cell adhesion molecule)
- Rapgef4 (Rap guanine nucleotide exchange factor 4)
- Rassf1 (Ras association domain family member 1)
- Rchy1 (ring finger and CHY zinc finger domain containing 1)
- Rexo4 (RNA exonuclease 4)
- Rgs16 (regulator of G-protein signaling 16)
- Rhob (ras homolog family member B)
- Ripk2 (receptor-interacting serine-threonine kinase 2)
- Rnd1 (Rho family GTPase 1)
- Rnd3 (Rho family GTPase 3)
- Rnf39 (ring finger protein 39)
- Rrs1-ps9 (ribosome biogenesis regulator 1 homolog, pseudogene 9)
- Rsrp1 (arginine and serine rich protein 1)
- S100a8 (S100 calcium binding protein A8)
- S100a9 (S100 calcium binding protein A9)
- Sele (selectin E)
- Sertad1 (SERTA domain containing 1)
- Sh3bp5 (SH3-domain binding protein 5)
- Slc25a25 (solute carrier family 25 member 25)
- Slc30a1 (solute carrier family 30 member 1)
- Slc38a2 (solute carrier family 38, member 2)
- Socs3 (suppressor of cytokine signaling 3)
- Sox4 (SRY-box transcription factor 4)
- Sppl2a (signal peptide peptidase-like 2A)
- Spry1 (sprouty RTK signaling antagonist 1)
- Spry4 (sprouty RTK signaling antagonist 4)
- Srxn1 (sulfiredoxin 1)
- Stfa2l2 (stefin A2-like 2)
- Stk17b (serine/threonine kinase 17b)
- Tfpi2 (tissue factor pathway inhibitor 2)
- Tfrc (transferrin receptor)
- Timp1 (TIMP metallopeptidase inhibitor 1)
- Tiparp (TCDD-inducible poly(ADP-ribose) polymerase)
- Tnfaip3 (TNF alpha induced protein 3)
- Tnfrsf12a (TNF receptor superfamily member 12A)
- Traf6 (TNF receptor associated factor 6)
- Trib1 (tribbles pseudokinase 1)
- Tsc22d2 (TSC22 domain family, member 2)
- Tspan12 (tetraspanin 12)
- Unc5cl (unc-5 family C-terminal like)
- Wsb1 (WD repeat and SOCS box-containing 1)
- Zfand2a (zinc finger AN1-type containing 2A)
- Zfand5 (zinc finger AN1-type containing 5)
- Zfc3h1 (zinc finger, C3H1-type containing)
- Zfp455 (zinc finger protein 455)
